Gene set: CPC014 VCAP 24H-a3145-10.0
Species: Homo sapiens
Database: Enrichr library LINCS L1000 Chem Pert
Set type: genes differentially expressed after treatment with a drug or compound
Resource: https://clue.io/

Up-regulated or higher (5):
ANP32A, CLEC16A, KLHL21, LSM14A, ZC3H7B

Down-regulated or lower (24):
ADGRE3, ADI1, ADM, AKT1, ATP6V1D, CDC25A, CDKN2D, CETN3, CHD9, CHMP6, CLK4, CNOT4, COASY, FOLH1, GABRG2, HGF, HOXA5, KIFBP, PSMG1, SMNDC1, SPTAN1, TENT4A, TPD52L2, TRAM2
